BC-25-VR48_0.1uM
Homo sapiens, Harmonizome dataset NIBR DRUG-seq U2OS MoA Box Gene Expression Profiles

Dose=0.1uM, N-[(2R,6R)-2,6-dimethylpiperidin-4-yl]-4-(7-fluoro-1H-indol-3-yl)pyrimidin-2-amine, IKBKB inhibitor targeting IKBKB (Novartis, 57936179)

Link: https://pubchem.ncbi.nlm.nih.gov/compound/57936179
Set type: drug perturbation
Association: gene-drug perturbation associations by differential expression of gene following drug perturbation
Measurement: gene expression by RNA-seq

Increased expression (11):
LGALS3BP, SIVA1, CMTM3, UBA1, RTRAF, SNRPB, TBCB, BOP1, COX8A, PLD6, NUDT1

Decreased expression (29):
EIF4EBP1 TSPAN3 EEF1E1 GNAI1 DTD1 CHMP4B TPT1 ARG2 CYSTM1 MAU2 CTBP2 SAV1 CKAP2L RPS23 RPS12 TMEM106C TIMM17A RPL27A NMU POLR3GL CSE1L MTAP ING1 FRY VIM
PTS ZNF12 MRPS35 PPP4R3A
